Set: 3d GMC
Species: Rattus norvegicus
Database: Enrichr library TG GATES 2020
Set type: genes differentially expressed in rat or human cells and tissues after a compound
Resource: https://toxico.nibiohn.go.jp/english/

Genes (223):
Rpa1, Polr1f, Trim59, Igf2bp3, Mx2, Hacl1, Gpr146, Pim3, Lyrm2, Hspa4l, Sri, Hspb1, Sall1, Srsf4, Oasl2, Lyplal1, Sesn1, Use1, Alas2, Usp2, Rrs1, Cd68, Ecd, Ncor1, Trmt10b,
Tiparp, Cdca2, Bckdhb, Spc25, Chd1, E2f2, Slfn5, Pprc1, Usp18, Ahctf1, Nusap1, Irf2bp2, Rpa3, Cenpk, Col5a2, Tcf19, Ly6e, Pnpla3, Alas1, Mcm6, Myorg, H1f10, Mef2c, Ero1a, Nr0b2,
Onecut2, Dnph1, Bpgm, Prps2, Ash1l, Eva1a, Ccng2, Traf6, Rarg, Ccna2, Pltp, Snx10, Lpin1, Fam3c, Cemip2, Cdc20, Hmgn3, Esco2, Tpd52, Nup98, Adora1, Tle1, Mfsd2a, Kctd11, Osbpl11,
Tamm41, Ogfod3, Ahnak, Aurkb, Dctpp1, Ifrd1, Zfp622, Stambpl1, Zfp354a, Zfp68, Crot, Cdc50b, Lgals3bp, Hsd3b7, Atp6v0e2, Cpt1a, Ddx60, Itgae, Trak1, RT1-T24-4, L3hypdh, Med29, C18h18orf54, Rufy3, Ube2t,
Riox1, Otub2, Zfp395, Plk2, Slc35a5, Cenpl, Grtp1, Got1, Serf1, Fam13a, Ikzf5, Arf2, Wee1, Aurka, Ube2d1, Khdrbs3, Per2, Fabp2, Nufip2, Cish, Tom1l1, LOC102549942, LOC100911506, Pbk, Tsc22d1,
Tsku, Cenpq, Trim25, Mad2l1, Ppan, Spink1, Ift38, Mal2, Tnfaip8l1, Pclaf, Rprm, Tnfsf13, Cdca8, Zfp317, Cbr4, Fabp5, Pf4, Cenpw, Fkbp3, Klrg1, Tsc22d3, Zdhhc2, Cyb561a3, Zdhhc23, Mnd1,
Dock6, Fgl2, Dcph1, Rnf152, Itga1, Vcf2, Ptprc, Ifit3, Isg15, Adamts1, Alox15, Pttg1, Bhlhe40, Ip6k2, Gmnn, Nuf2, Kank2, Ndc1, Mybl1, Rfc4, Kcnk5, Sdc4, Lgals9, Rarb, Dguok,
Dut, Hes1, TRIM30E-PS1, Pusl1, Xtbd1, LOC100366216, Ythdf2, Cks2, Arhgef26, Nol8, Zmym6, Cklf, Pnn, Tnfaip2, Irf7, Mbp, Spc24, Ammecr1l, Foxo3, Obp3, Parp16, Aktip, Vps37b, Ipo11, Cdca5l1,
St3gal1, Pla2g2d, Atxn1l, Ect2, Helz2, Cdkn2d, Ptgis, Pira2, Rora, Mx1, Pde4b, Tk1, Itgb3bp, Mpzl2, Gadd45g, Bmp4, Serpina5, Hbb-b1, Cert1, Foxk2, H2ax, Bub1, Pex10
